Screen: Cell-essential genes in KYSE-450
Species: Homo sapiens
Database: BioGRID ORCS
Description: Genes with a Scaled Bayesian Factor (BF) greater than 0 were identified as fitness genes (hits) for this cell line in this CRISPR screen. The modified BAGEL analysis computed gene-level BFs by the sgRNAs by averaging them instead of summing them. A 5% FDR threshold was used.
Cells: KYSE-450 (Cancer Cell Line)
Setup: Timecourse, 14 Days
Phenotype: cell proliferation
Library: Human CRISPR Library v.1.1 (CRISPRn, knockout, Cas9)
Format: Pool, negative selection
Genes scored: 17995
Analysis: BAGEL
Hit criterion: Score.1 (Bayes Factor) > 0.0
Study: Behan FM (2019), PMID 30971826

Hits (1478):
YBX1, RPSA, HSPE1, CPSF2, THOC2, CENPA, SNW1, METAP1, NUDT21, POLR2D, RPLP0, GUK1, WDR75, RRM1, CDK9, NAT10, CDC16, RPP38, RBX1, NOP16, WDR77, RUVBL2, CRNKL1, TRMT112, GGPS1,
ERH, PCNA, POLR1F, GPN2, RASA4, CLP1, CCT4, BCAS2, TRAPPC3, PSMB4, TONSL, CSE1L, NHP2, PES1, MED20, ABT1, CDC42, RPF2, CDC7, RRN3, PLK4, VPS28, GTF2A2, RPA3, RPA1,
DYNLRB1, DYNC1I2, DTL, DKC1, DHDDS, DDX54, DBR1, DARS1, INTS11, CPSF3, COPS5, CDK1, CDC27, CCT8, CCT6A, CCT3, CCNK, BUB3, BIRC5, BCL2L2-PABPN1, BANF1, AURKB, ATP6V0C, ARL2, ARIH1,
ANAPC10, ALG2, ALG1L1P, ABCE1, TSLIG1, YARS1, XRCC6, XAB2, WEE1, UTP6, UBL5, UBE2I, UBA52, U2AF1, TUBGCP4, TOP2A, TIMM9, SUPT5H, SUPT16H, SSU72, SRSF3, SRP54, SRP19, SPC25, SPC24,
SNRPG, SNRPF, SNRPE, SNRPD3, SNRPD1, SMU1, PRELID3B, SF3B5, SF3B3, SF3B6, SF3A3, SCD, SBDS, SARS1, RTF2, RPS8, RPS7, RPS4X, RPS3, RPS23, RPS21, RPS20, RPS19, RPS18, RPS16,
RPS15A, RPS15, RPS14, RPS12, RPS11, RPP21, RPL8, RPL7A, RPL7, RPL6, RPL37A, RPL36A, RPL34, RPL32, RPL31, RPL30, RPL26, RPL24, RPL23, RPL21, RPL18A, RPL17, RPL15, RPL13, RPL12,
RPL11, RPL10A, RGPD6, RCC1, RBM14, RAN, RAD51, RACGAP1, PUF60, PSMC6, PSMB3, PSMA6, PSMA3, PSMA2, PRPF38A, PRPF31, PRPF19, PPWD1, POLR3B, POLR3A, POLR2K, POLR2G, POLR2A, POLD1, PMPCB,
PLK1, PLGLB2, PHB2, PHB1, PFDN6, PAFAH1B1, NUTF2, NUBP1, NPM1, NPIPA5, NOP58, SNU13, NEDD8, NCBP2, NARS1, CIAO3, MYC, MED6, MDN1, MARS1, MAK16, MAD2L1, LYRM4, LSM5, LSM3,
KIF23, KIF11, ISCU, INTS6, IARS1, H2BC7, HAUS1, HARS1, GTPBP4, GTF2E1, GTF2B, FARSB, FAM86B1, EIF4E, EIF4A1, EIF1AX, EEF2, RPL3, PAK1IP1, RPL19, EEF1A1, H2BC3, COPB2, PSMA5, GINS1,
EIF2B5, COPB1, RRS1, SF1, GTF2E2, WDR43, NAA38, PRELID1, POLR2E, RAC1, RPL27A, RANGAP1, RPL5, CENPM, HEATR1, NIFK, EIF3A, NOL12, ACTR10, RPL38, POLR2B, FIS1, ATP6V0D1, RSL24D1, HNRNPL,
SMC3, UBE2M, GRB2, SKIC8, PSMA7, DAD1, SLU7, GPN1, VARS1, DDX47, PYROXD1, FAU, GSPT1, RIOK1, SAP30BP, UTP4, RIOK2, NSF, ERCC3, CDC23, NELFCD, CHMP2A, RBMX, TCP1, WDR33,
EFL1, SEC13, SRSF2, NAPA, MAT2A, RPA2, DCTN6, HNRNPK, RPL36, SNRPA1, TPT1, EIF6, LTO1, USP5, PRIM1, NAA50, NOPCHAP1, SNUPN, RPLP1, SEC61A1, ATP6V1B2, MED11, UTP20, MED4, ELAC2,
XPO1, GNL3, EIF3F, PRPF4, UFD1, VCP, ATR, ALG11, POLR2C, RPAP1, NUCLEOLIN, PCID2, ABCB7, SDAD1, UXT, DDB1, PPAN, LSM7, ACTL6A, MTREX, CTDP1, EIF3D, SKA1, CENPK, PKMYT1,
POLR2F, AQR, WDR82, ETFRF1, TUBG1, NCBP1, CCNH, DONSON, TRNT1, NOP56, ESPL1, CENPN, KAT8, H2BC15, LSM2, SOD1, OSGEP, MFAP1, RBBP4, EIF3B, POP1, NUF2, DNM2, AARS1, HAUS4,
RMP64, DNAJC9, EIF3I, SKP1, CHEK1, UPF2, NVL, WDR18, HTATSF1, TP53RK, FBXO5, ALDOA, PGGT1B, POLR3F, MED31, RACK1, LTV1, SACM1L, TBCB, EIF3CL, NOC2L, POLR1C, POLR1B, ACTR6, HCFC1,
RSL1D1, SCFD1, SIN3A, PSMG4, SUPT6H, CINP, PRPF40A, SF3B4, TANGO6, PSMA1, KIN, PSMA4, INTS2, ARCN1, RPP14, EIF2B4, DDX49, ORC6, QARS1, BUD23, ECD, SNRNP25, RHEB, PSMB5, SPOUT1,
TOP3A, EPRS1, EIF2B2, GABPA, PDCD11, TARS1, ZWINT, INTS7, HSCB, CCT2, LARS1, ANAPC1, WDR1, SEC61G, RPL13A, DHX37, MCM6, RFC4, SART3, LEMD2, TTC27, KRR1, NIP7, RFC5, MPHOSPH10,
METAP2, PFDN2, PRPF38B, ELL, TOMM22, KNL1, XRN2, SRBD1, SNRPD2, ATP6V1E1, NOL9, RRP1, DDX18, FCF1, ISG20L2, CAPZB, IMP4, PSMB7, PRC1, SASS6, POLR2I, PSMB2, LAS1L, SPDL1, POLR2H,
RRM2, PDCD7, COPA, RPL27, DDOST, NOL10, RRP9, RPS5, SNAPC1, KARS1, LONP1, DDX21, EIF5A, VPS25, RPS13, RABGGTA, PPP1CB, DDX20, TSR2, NSA2, BOP1, TMED10, EGFR, DHX15, CARS1,
RPL18, SDE2, NCAPG2, ATP6V1A, NPLOC4, UBA1, EIF4A3, H2BC9, LSM4, IPO13, PWP2, SRSF7, POLR3K, NEDD1, PSMC3, PRPF8, NUP93, CHAF1B, PSMD6, TBCA, IGBP1, TAF1B, TBCD, TXNL4A, UBA2,
TIMM10, YJU2, PRMT5, TRAPPC1, RPL14, U2SURP, WARS1, ERCC2, CTCF, GINS4, CDC5L, MCM3AP, EIF2B3, RPP30, TUBA1B, PLA2G10, SAE1, WDR36, WDR55, RBBP5, TOP1, HINFP, TICRR, GTF2F1, XRCC5,
COPZ1, TUT1, LUC7L3, DDX10, RARS1, MCM2, SRPRA, IK, CDC123, RNMT, HYPK, NUBP2, PMF1, FARSA, CRCP, AAMP, RPL4, NMD3, EXOSC7, BCCIP, SYF2, ATP6V1G1, ACTR2, TFIP11, HAUS5,
CHERP, GARS1, UTP25, RUVBL1, POP4, TTK, IMP3, SF3A1, RPS9, PSMB1, NRF1, EIF1AD, DYNC1H1, BUD31, NOC4L, EIF2S3, RAE1, HNRNPH1, RFC2, EXOSC9, BRF1, GINS2, RPL23A, TXNL4B, CCT7,
USPL1, CKAP5, HJURP, ILF2, PPIL4, EFTUD2, NGDN, PPP1R11, EXOSC2, NDOR1, CDT1, POP5, CDK7, UBTF, UTP11, THOC7, MEPCE, PDRG1, SNAPC4, URI1, SS18L2, EIF3G, USP39, WDR3, NCAPD3,
SSB, SRSF1, SF3B2, PCBP1, RPP25L, SMC1A, PSMD1, NOL8, PSMD11, KANSL2, CDC20, TIMM13, MED28, POP7, INTS9, HAUS7, RBBP6, ALG14, CHMP4B, PSMC2, SNRNP70, KPNB1, EXOSC8, INTS4, SNAPC2,
ZCCHC9, ELOC, WDR70, DDX56, CENPW, MAGOH, LSG1, DDX51, POLD2, XRN1, PPP4C, FDX2, NKAP, TSR1, DDX52, WDR12, EIF2S1, POLE2, CPSF6, BYSL, POLA2, PTPN11, NOP10, COPS2, ALYREF,
ATP6V1D, CFL1, ATXN10, POLR2L, H2BC4, PCYT1A, CSTF3, DDX6, NUP160, MAX, NUS1, HIKESHI, TUBGCP3, H2BC13, PSMG3, POMP, TRAPPC8, RPS27A, DGCR8, CDK11A, MRTO4, RBM17, TRIAP1, CDC45, ABCF1,
MASTL, BRF2, SF3A2, MZT1, TXN, WDR46, RRP7A, SCAP, SYMPK, POLR1A, MBTPS1, ALG13, PAM16, NOL7, THOC1, EXOSC6, GEMIN8, AK6, RPL7L1, ZBTB11, BRIX1, ISY1, HAUS3, C19orf53, TOMM40,
RABGGTB, RPAP2, NOL6, ZNHIT2, EEF1G, POLA1, RPL10, ANKLE2, PSMD14, RPLP2, PRPF18, XPOT, GTF3C5, PRMT1, RPS6, TOPBP1, SNRNP200, U2AF2, AFG2A, COPE, PWP1, GTF3C1, RBM25, PPIL2, CDC37,
UFC1, PPP1R8, RPL22, GEMIN5, FIP1L1, TIMELESS, HNRNPC, SUPT4H1, RNF113A, GTF2H2C, POLR3C, FNTA, CIAO1, RPN1, FAM32A, ORC5, CSNK1A1, PABPC1, OGT, CHAF1A, LLPH, PSMB6, PIK3CA, TARDBP, RPL37,
SMG1, H2AC17, DSN1, HMGCS1, THOC3, LCE2A, CLSPN, CENPE, ATP1A1, SRFBP1, AFG2B, SAMM50, RCL1, TUBB, ENY2, CCDC59, AIRIM, FXN, POLR1H, DHX16, SMC4, INO80, MCM5, PMPCA, ZNG1C,
CLNS1A, CFAP298, SFPQ, EIF3C, GOSR2, DHX8, INTS8, AATF, RPS28, H2AC14, NAA15, DNAJC19, NACA, CWC22, LAGE3, GPKOW, DNTTIP2, KRTAP5-10, PFDN1, POLR3E, MTOR, RFC3, NAA20, SSRP1, KIF20A,
ZC3H8, CHCHD4, DTYMK, GFER, MRPL34, RNF20, CTR9, ATL2, MED10, POLR1E, CPSF1, UTP18, COX19, RAMAC, BARD1, ZPR1, NUDC, NCAPG, SEM1, LAMTOR3, RTCB, MMS22L, SGO1, BMS1, YAE1,
GRPEL1, TUBA1C, TRMT6, TMA16, URB2, SLC35B1, TAF1A, PNN, TPRKB, CDC73, TRA2B, CHMP6, DNAAF10, DEFB129, CIAO2B, DEFB4A, IARS2, POLD3, NELFB, EXOSC5, TIPIN, VBP1, MMS19, GTF3C2, ZMAT2,
PHF5A, FCER1A, SSX2, NAA10, TAF12, ORC3, THAP1, FNTB, GNL3L, EXOSC4, SRRT, LCE1A, GTF2A1, RBMX2, THOC5, TELO2, DUT, LIN52, GNL2, NCAPH2, CSTF1, MCM3, KDM8, LIN9, NELFA,
SPCS3, RPL35, RBM8A, TRAPPC11, VEZT, PPP2R1A, ANLN, MED21, SBNO1, SPRTN, BANP, THG1L, SOD2, RPL35A, MED30, TUBGCP6, MIS18BP1, EIF3E, KRTAP5-11, DPAGT1, ZNHIT6, KRTAP9-4, TCOF1, ILF3, GPS1,
PNO1, INCENP, SUGP1, SNRPB, UPF1, TAF10, CENPC, PISD, DCTN5, NXT1, GEMIN7, MED7, BUB1, SKA3, FSAF1, ACTR3, ZNF705G, RPS24, GGTLC2, PSMD12, CENPI, PHAX, SRCAP, LETM1, RNGTT,
CHMP3, TAF1, GOLT1B, YKT6, ANAPC5, RBBP8, MED8, NOP14, CCT5, PTP4A1, RPF1, WDHD1, NOC3L, MTBP, RPL28, ISY1-RAB43, SF3B1, PRDM10, TPR, HAUS6, CDC26, RPP40, FAM50B, HNRNPM, RBM19,
DDX24, PSMD3, SLBP, NCAPD2, ALG1, SRP14, OIP5, COPG1, RFT1, LCE1E, IFNA4, MRPL45, RNPS1, NDC80, PLRG1, LSM6, WDR5, TIMM44, CACTIN, RPAP3, TAF7, MED17, NDUFC2-KCTD14, TRMT5, MAD2L2,
DDX27, SRP68, GRWD1, SKA2, CNOT3, PPIAL4G, COX17, COPS4, SNRNP35, NFYC, RRP12, RNF103-CHMP3, CEBPZ, EIF5, SRP9, GTF2F2, POLE, SMG5, ZBTB35, PPA1, NUP133, GPN3, SNAPC3, ATP2A2, NAE1,
YJU2B, TOE1, TRRAP, PABPN1, RAD51C, TRAPPC2, RINT1, PIK3R4, NUP214, GBF1, PPP1R10, DDX41, BET1, TTI1, TUBGCP2, ZNF407, ECT2, EXOSC3, AURKA, IQCB1, CDC6, RTTN, DNAJC17, ZNF431, TUBGCP5,
FTSJ3, DHX38, KRTAP4-11, SNRNP27, USP10, NOP9, UTP14A, ZNG1A, EIF2S2, PNPT1, NUP62, DHFR2, FAM133B, SYS1, KCMF1, VTI1B, TNPO3, OPA1, MRPS14, ASCC3, UBR4, STRAP, UBB, PSMD13, MRE11,
INTS1, SAP18, ACTG1, LPGAT1, TBL3, NLE1, POU5F1B, PPP1R7, PRKRIP1, ATP5F1A, DHPS, NUP50, BOLA3, RPS2, ARPC4, AKIRIN2, MED18, URB1, PSMC1, AKR1B15, PGAM1, MED14, NUP98, NSL1, MCM10,
ZNF486, RTRAF, INTS3, NPAT, TTI2, PELP1, MCM4, HAUS8, TAF1C, RBMXL1, PREB, COG3, C1D, COX20, EXOSC1, MPHOSPH6, NOB1, PRPF6, SLC9B1, METTL14, POC1B-GALNT4, CCNA2, POLR1D, CIAPIN1, VDAC1,
TINF2, SUCLA2, DCTN3, GTF2H1, TRMT61A, RPS25, METTL16, NOLC1, ANAPC2, ZNHIT3, PMF1-BGLAP, NOP53, EAF1, UBE2L3, NRDE2, TSEN34, NRDC, GET3, LSM11, ANGPTL5, PELO, VPS37A, UQCRQ, KRTAP5-6, COPS8,
GMNN, TM9SF2, FBL, SMC2, PNISR, RRP15, ZBTB17, CTNNBL1, ESS2, STX18, CRKL, EEF1B2, NFS1, UBA3, AFG3L2, ORC1, SSX4, PRAC1, SNAPC5, TSG101, UBE2V1, CFAP20, POTEJ, EIF3M, XRCC2,
RNF8, RHOA, PSG2, ZNF236, DOHH, GINS3, TPX2, GMPS, MNAT1, DROSHA, NAA25, SMNDC1, DAP3, UBAP1, MBD3L3, PGAM4, FCGR1BP, EIF5AL1, GAR1, DCPH1, HNRNPU, PIK3R1, LCE2C, TUBG2, DNAJA3,
GGTLC1, SRPRB, SENP6, TMEM258, PTMA, IFNA5, NCAPH, ZC3H13, ATP6V1H, SMARCE1, IMMT, ELP3, NFYB, LCE2D, COMMD3, EFR3A, RAD1, CIAO2A, GTF3C4, UGT1A5, SLC39A7, PIK3C3, RBM39, TAF8, SRP72,
RNF212B, PCF11, CDCA8, DPH3, POTEI, BUB1B, NCKAP5L, UBA5, PKM, SPCS2, LTF, ATP6V0B, BNIP1, VPS29, MED27, TCEAL7, ZMAT5, UTP15, GTF3A, RMP24, TRAPPC5, PAF1, MED22, TM2D2, ZNF335,
WTAP, TRNAU1AP, FBXW11, MYBBP1A, SPANXA2, DHX33, TTC4, VPS52, DR1, NUP54, WNT6, SURF6, SHLD2, COPS3, TAF13, USP37, RRAGA, CABCOCO1, BDP1, EXOC7, MRPL48, CNOT9, AHCTF1, NFYA, MCMBP,
ANAPC11, DDX23, MRPL36, DDX39B, APEX1, CCDC174, GEMIN2, RWDD4, DMAP1, RFPL2, LMAN2L, BNIP3, MAGEA2, CD3D, DNAJB6, ADH5, ZNF830, ADAT3, TIMM29, PSG11, MIS18A, OLA1, TBC1D3F, TRPM7, ANAPC4,
ATP5PD, ARPC2, PCNP, CDIPT, EMC1, SUDS3, GPHRA, SETD1A, COXFA4, BRD4, FKBP1A, LSM10, ADAR, GABPB1, RSPH9, VCL, ZNF492, ZCRB1, ICE2, ORC4, GTF3C3, EBNA1BP2, GTF2H4, GPBP1L1, ETF1,
AP3M2, MRPS5, HMGN1, DNM1L, PIGK, SART1, TMEM242, FAM171B, TIMM22, CSNK2B, NUCKS1, SNRNP48, RPN2, SKP2, MRPL18, ZNF98, PPIA, H2BC11, GOLGA6A, TSEN54, TTC1, TNPO1, RPS10, KRTAP9-2, FAM168A,
GEMIN6, YEATS4, CIMIP1, A1CF, H2AJ, OLFML1, APOOL, RCN2, PAXBP1, ARPP19, VDAC3, CXorf58, ARGLU1, H3C15, CTU1, CACNG6, SNTA1, S100A9, MYF6, GNB1L, IFITM3, PCBP2, ZNF207, DDX46, ELOB,
EIF4E2, ABHD13, VPS72, EXOC5, TAMM41, RPL29, IFNA21, GLB1L, PDCD5, SMARCB1, SNIP1, ERVW-1, BACC1, RTF1, ARF4, DUXA, 729574, NKAPD1, ERGIC2, STIL, GEMIN4, RFC1, XAGE3, ICE1, CYP3A43,
FAM133A, KERA, RBM44, ERCC6L, NAPG, PSMD7, H2BC8, LSM12, NUP155, SHQ1, LPA, DNAJC2, NUMA1, PRAMEF6, SNRPC, CPAMD8, ZCCHC7, SNF8, UBE2NL, DSCR4, IFNL2, FERRY3, NIT2, SEC63, DENND10,
CWF19L2, BAP1, ZNF574, GTF2H5, DCP2, KLF16, AASDHPPT, TRMT10C, RNF180, IPO7, CHMP7, DAP, MCM7, NELFE, WDR25, ITGA1, NANOGNB, RBM22, CEP290, CUL1, ACSL5, VIRMA, BUD13, RPL36AL, HMGA1,
H2AC19, PDZD9, GPATCH1, SLC25A3, INTS5, MIS12, IDH3A, PADI2, DDX50, C12orf75, TERF1, MAPDA, PRPF3, ASH2L, TFRC, DENND1C, PSMC4, GCSH, LOX, C6orf89, ARMC7, ERBB3, SFTA2, PTBP1, CUL3,
RPS29, DRG1, SAT2, HSPD1, CENPT, CCDC86, ATP5MG, NOM1, NDUFAB1, HIBCH, C9orf78, TEX19, KRTAP5-8, ISYNA1, GABARAP, TBP, ZNF587, C8orf44, PPP1CA, CEP70, SPATA31G1, ACLY, LYPLAL1, SLC25A5, GPHRB,
UGT2B15, MRPL10, SFSWAP
